# Nudt3 Decapping Enzyme Migration GSE75146 1

Organism: Homo sapiens
Source: Enrichr library RNAseq Automatic GEO Signatures Human
Set type: genes differentially expressed between conditions of a GEO RNA-seq study

Up-regulated or higher (250):
ABCA12, ABCC3, ACADVL, ACE2, ADCY5, ADGRL1, AKR1C1, AKR1C2, AKR1C3, ALS2CL, AMIGO2, ANGPTL4, AP000769.1, AREG, ARPC3, ASB9, ASNS, ASPH, ASS1, ATG16L2, ATXN7L3B, B4GALT1, BCL2L11, BDKRB2, BHLHE40,
BICDL2, BMERB1, BNIP3L, BST2, BTG2, C3, CADPS2, CAPN8, CASP14, CBS, CCDC160, CD36, CD44, CDK18, CDKN1A, CERS4, CFB, CHAC1, CKAP4, CLCA2, CLDN4, CLEC3A, CLSTN3, COL18A1, COL27A1,
COL4A5, COL5A1, COMTD1, COTL1, COX7C, COXFA4L3, CP, CPE, CPS1, CRABP2, CRISP3, CSGALNACT1, CTSD, CTSH, CYB5R3, CYP1B1, CYP4F22, DBN1, DBNDD1, DCLK1, DDIT4, DDR1, DHRS2, DIO2, DNAJC12,
DUSP4, DUSP5, ECE1, EEF1A2, EEIG2, EGFL7, EGR1, EGR3, EHF, ENTPD6, EPAS1, EPHA4, ETV4, ETV5, FBXL16, FER1L4, FHOD1, FN1, FST, FTL, FUT3, GABARAPL1, GALNT2, GDF15, GDPD1,
GLRX, GLUD2, GOLM1, GPSM1, GSN, GSTM3, HELZ2, HLA-A, HLA-C, HOMER3, HPGD, ICAM1, IER3, IER5L, IKBKE, IRF2BP2, ITGA5, ITGB6, KCNE4, KCNK2, KCNS3, KDELR3, KIF12, KNDC1, KREMEN2,
KYNU, LCN2, LGALS1, LIMCH1, LRG1, LRP10, LXN, LZTS2, METRN, MGAT4B, MGLL, MGP, MIDN, MITF, MKNK2, MLXIPL, MMP17, MTRNR2L1, MTRNR2L12, MTRNR2L8, MTSS1, MUC1, MXD4, MYO15B, MYO18A,
N4BP3, NFKB2, NFKBIA, NFKBIZ, NME4, NOTCH3, NSMF, NTN4, OLFM2, OPTN, OSMR, P4HA1, PABPC1L, PADI2, PADI3, PAM, PARP10, PCK2, PDLIM7, PDZD4, PFKFB3, PGPEP1, PLPPR2, PLS3, PON2,
PPFIA4, PRSS8, PSD, PXDN, PYGL, RAB31, RABAC1, RAPGEFL1, RASD1, RGS16, RP11-777B9.5, S100A7, S100A8, S100A9, SAA1, SACK1A, SARS1, SAT1, SCCPDH, SCNN1A, SCRN2, SDC1, SDC3, SELENOP, SELENOW,
SELL, SEMA3B, SEMA4B, SEMA6B, SERPINA1, SERPINA3, SERPINA5, SFXN3, SHFL, SLC25A18, SLC28A3, SLC39A6, SLC3A2, SLC43A2, SLC45A3, SLC75A1, SLC7A5, SLC9A7, SLPI, SRCIN1, ST3GAL1, ST6GALNAC4, ST6GALNAC6, STC1, STC2,
SULT1A1, SULT1A2, SYTL1, TAPBP, TGFB1, TIMP1, TIMP2, TJP3, TLE6, TMC4, TMED9, TMPRSS2, TMTC1, TNIK, TP63, TSKU, TSPAN6, TUBB3, TULP3, VAV3, VDR, VMP1, WDR72, ZC3H12A, ZFP36L1

Down-regulated or lower (250):
ABCG2, AC240274.1, ACAT2, ACSS1, ACTG1, ADAMTS19, ADAMTS9, ADIPOR2, AHNAK, ALYREF, AMOTL1, ANXA5, ANXA6, AOPEP, AP1S2, AR, ARF3, ARHGAP10, ARHGAP19, ASF1B, ATF5, ATP8B2, BACE1, BCL2, BRK1,
CACNG4, CBX5, CCDC117, CCNB1, CDC20, CDC6, CDCA5, CDCA8, CDH18, CDK2, CDK4, CDS2, CENPN, CEP78, CLU, CMBL, COMMD2, CS, CSRP1, CTCF, CTDSP2, CTNNAL1, CXCL12, DDX24, DHCR7,
DHTKD1, DHX9, DNAJA1, DNAJB1, DTYMK, E2F7, EFEMP1, EFNB2, EIF2S1, EIF3B, EIF4A3, EIF4G2, EIF5, ELOVL2, EPB41L2, ERGIC1, ESR1, FBXO21, FBXO45, FDFT1, FDPS, FEN1, FGFR2, FKBP9, FMR1,
FOXM1, FTSJ3, FUNDC2, GALNT12, GAN, GFRA1, GRAMD2A, GRB2, H3-3B, HDHD5, HMGCR, HMGCS1, HNRNPAB, HNRNPR, HSP90AB1, HSPA8, IDI1, IGFBP5, INHBB, INIP, INSIG1, IQANK1, ISOC1, ITPK1, KAT6B,
KIF20A, KIF4A, KPNA2, KPNB1, KRT18, LAMB1, LARP4B, LDLR, LMNB1, LNX2, LOC102724594, LPIN1, LSS, M6PR, MALRD1, MCM10, MCM4, MCM6, MCMBP, METTL13, MFN2, MMP16, MPDU1, MPPED2, MRPL51,
MTCH1, MTHFD1, MTMR12, MVK, NAT10, NBPF1, NCAPD2, NCAPD3, NFKB1, NOP2, NPNT, NPR3, NR3C1, NR5A2, NUCLEOLIN, NUDT3, NUDT4, NUP107, ORC1, P2RX4, PAK2, PCBP2, PCYT2, PEA15, PHF5A,
PIK3R1, PKP1, PLAGL2, PM20D2, PODXL, POLA1, POLR2A, PPM1E, PRC1, PRMT5, PRPF19, PSME3, PTBP3, PTP4A1, PTPRG, PURB, RACGAP1, RAN, RBM8A, RBMX, RCC1, RFC5, RFWD3, RHOBTB3, RIMKLA,
RNF43, RP11-438J1.1, RPRM, RPS10-NUDT3, RRN3, SCD, SEC22C, SELENOF, SELENOT, SEPTIN11, SERTAD4, SF3A1, SFN, SIAH2, SLC1A4, SLC24A3, SLC25A48, SLC26A2, SLC30A6, SLC6A14, SLC9A2, SMYD2, SORBS3, SPAG5, SPATS2L,
SPIN4, SQLE, SRP68, ST6GALNAC2, STARD4, STON2, SYNPO2, SYTL5, TACC1, TARDBP, TEX14, TEX261, TFDP1, TGFB3, THBS1, THOC5, TICRR, TIMELESS, TM7SF3, TMEM38B, TMEM64, TMOD2, TNPO1, TNS1, TOMM22,
TOMM6, TPM1, TRAIP, TRGC1, TROAP, TTF2, TUBA1C, TUBA5P, TXNIP, TYMS, UBP1, UBQLN4, UBR7, UBTF, UST, UTP14A, VCP, VEPH1, VPS33A, WIPF1, WWC3, YAP1, ZBTB2, ZNF207, ZWINT

Study: GSE75146
